Organism: Homo sapiens
Source: CM4AI KOLF21J CRISPRi Gene Perturbation Atlas, Harmonizome

Up-regulated genes (267):
HECA, REXO2, SPESP1, SLC2A11, TRPV4, RXYLT1, NFIX, APOLD1, VCX3B, NLRP1, CCDC13, SP140, DNAH6, ADCY2, ZNF408, ATP5MGL, MCF2, SLITRK3, H4C1, JPH2, RASL12, ERCC4, LCNL1, CEND1, FRRS1L,
PLEKHG4B, CMKLR1, BTBD18, DDTL, SLC19A3, ZNF547, SERP2, NFIC, MLEC, CLIC2, TNIP2, CENPC, DTD2, LRRC20, MYO15A, CCDC110, RETREG1, NBPF20, GAGE10, CLEC4C, PRR11, LYNX1, CNGB3, NOTCH2NLR, PDCD6,
PEBP4, GSTT2B, ZNF419, RUNDC3B, MPIG6B, GPR183, CD37, CHPF2, KCTD21, ZNF180, SYDE1, SMIM17, NXPH3, ETFBKMT, FA2H, RC3H2, GCOM1, MARCHF10, CNR1, TRPV3, FCER1G, MOGAT3, OLFM2, OPRD1, FBXO43,
LGI4, SNX6, MYH2, ZNF319, SACK1A, NCDN, RAI1, IFI27, SPACA9, EBF4, PWWP3B, CFAP210, KCNK6, PCDHGA8, POLR3E, CYP2A6, GTF2IRD2, ARAP2, CNTF, ZNF396, ZNF157, RNASE1, CHRND, SLC24A4, MTFMT,
COL5A1, BCO2, CYP2E1, OPN1SW, PTGER2, FBXO39, CPT1B, CASZ1, SLC2A2, RIPPLY2, VAT1L, TMEM191C, MUC19, OAS3, ERMAP, SLC6A13, LRRC36, LOC122539214, KCNQ4, ABCC3, CAMK1G, HIPK4, EFNA3, LEKR1, SMIM10,
PDCD10, RNF212B, NOXO1, YPEL4, NPY, RAG1, SCUBE1, CSPG4, GLRA3, DEPDC7, TMEM171, IFIT2, CD8B, TNK2, ZNF99, HEY1, KANK4, DENND6B, PCDHGA2, NXF2, CSMD3, LYRM4, NWD1, AOC1, GHDC,
PANK1, LTBP2, CDKN2D, B3GALT4, GIPR, PKHD1L1, PAQR9, OPTC, DCLK2, FOXO3, MGAM, RNF39, C2orf15, FSIP1, INKA1, RIN3, RHBDL1, POLM, TENT5D, SIX6, ITGAM, RASL11A, GRAMD1A, ELAPOR1, HDAC7,
FAM163B, GOLGA6L7, ACOT1, LINS1, CRAT, PMFBP1, PLGLB1, KIF5B, SLC13A1, POU3F1, CELF4, ZNF230, TRMT61B, CNTNAP3B, PHKA1, TGFB3, FBXL14, PRRT1, ZNF804B, B9D2, CORO1A, DNAH2, C6orf118, GOLGA6B, F2RL2,
CHRAC1, ADH1A, RGS10, ADPRHL1, ALDH1L1, TRIL, ZNF101, SOWAHD, LRRC17, CREG2, MCHR1, FOS, SPACA6, E2F6, KANSL1, LRRC46, GPATCH3, MLLT1, SPATA16, FSBP, FAM24B, INSYN2B, ZEB1, MYH6, KLRG1,
DEFB134, RFX4, AZIN2, MSS51, PNPLA3, SPMIP9, BBOF1, RUNX3, CAP2, KCNK3, MAP1LC3C, RAB40B, ENPEP, NT5C1B, ASNS, TMEM61, CACNB3, VIL1, SPATA21, DYDC2, TRDN, MMP26, IGSF6, UBXN8, KIF4A,
DPYD, ATG9B, CHRNB4, ADAM33, NPIPB2, TLE6, GRAP2, MSANTD7, CAMK2A, ZNF646, LRRC19, TEAD1, LRRIQ1, LIN7B, JAML, SLC26A4, OLFM3

Silenced gene: LSG1
